# Oxcarbazepine-1600 mg/kg in CMC-Rat-Heart-5d

Organism: Rattus norvegicus
Source: Enrichr library DrugMatrix
Set type: genes differentially expressed in rat or human cells and tissues after a compound
Resource: https://ntp.niehs.nih.gov/drugmatrix/

Up-regulated or higher (275):
Acadvl Baat Lmod2 Slc7a9 Qki Hmgn1 Clcn1 Kmt5c Mrps5 Mrps35 Icam1 Stmp1 Cryab Pdp1 Ccl2 Resf1 Pcsk7 Wls Aifm1 Fech Vapb Plpp7 Gbe1 Coa5 Psma6
Ndufs7 Gldc Pcyt1a Ppa1 Pfdn1 Bpnt1 Atp6v0b Fgl2 Dst Rnf5 Sar1b Gda Foxa3 Cul3 Bag3 Sox18 Pld2 Thada Tns1 Atp5mc1 Card19 Ciao2b Cavin3 Mrps28 Anp32e
Adamts1 Apoo Rpp14 Glod5 Cblb Cpne3 Adora3 Nptxr Sert1 Smad5 Csde1 Akap4 Popdc2 Nsmce1 Rapgef5 Auh Ndufa3 Timm8a1 Fhl1 Adprs Itm2c Mgat3 Ppp4r3a Ldb3 Ybx3
Plekha1 Ccng1 Rtn4 ARD1 Kcna2 Tmem134 Trnt1 Gfpt2 Abcc1 Armc10 Mxd4 Klf7 Psmd11 Phb2 Serf2 Cyp4b1 Pdk4 Eef1b2 Esd Csrp3 Tmem65 Fmc1 Mcrip2 Ywhah Psmd6
Papss1 Wdr83os Tln2 Hand1 Slc25a4 Cox8b Plec Mag Dab2ip Tnfrsf12a Gatad2b Asic3 Shank3 Entrep1 Med1 RGD1561181 Cpd Pcbp1 Pkp2 Timm23 Coq9 Sdhd Bzw2 Nlgn2 Atp5f1d
Fam174a Tubb4b Klhl41 Chst10 Lamtor2 Dlat Stat3 Id1 Pacsin3 Atf3 Rtl8a Hmga2 Vamp5 Rnf10 Fam162a Cox18 Enc1 Pkd2 Nfib Rai14 Uqcc2 Kcnk3 Eef1g Mef2a Hal
Tspan3 Ppfibp1 Babam1 Pecr Mypn Ehd4 Lmcd1 Hrk Mrpl43 Dusp2 Tsc22d1 Ivns1abp Etf1 Ubl3 S100b Tnrc6a Ccn2 Aldh6a1 Ndufaf8 Cd63 Vegfa Srsf5 Cnot7 Ccnt2 Mrpl45
Kansl2 Serpini2 Rpl6 Suclg1 C1qbp Hspb6 Fh Ddx27 Klf9 Slc25a36 Ddc Eif5 Usp2 Pgap6 Perp Dapk1 Abtb2 Tsc22d4 Capn15 Sars1 Polr2i Slc6a18 Acta1 Baiap2 Wbp2
Palm2akap2 Nexn Abra Tnni3 Psmd2 Id3 Tpm4 Anxa5 Kgd4 Snw1 Pabir1 Wipf3 Ndufs2 Pth2r Myo9b Cpeb4 Iqsec2 Adipor2 Ltbp4 Dennd5a Calm3 Tln1 Bach1 Ttn Fkbp5
Tmem147 Cdc42 Ddx6 Pccb Timm10 Tfrc Tomm22 Kank1 Isg20l1 Pts Ndufa5 Prpsap2 Cyb5b Ube2j2 Ppp1r18 Vamp2 Cisd1 Trim63 Hbs1l Ppp1ca Arhgef7 Gadd45a Arrdc2 Inhbe Xirp1
Mrps7 Banf1 Slc38a2 Scn4a Golga4 Fyttd1 Tacr1 Ndufa10l1 Ppp1r3c Emc6 Tcf4 Sgcb Aqp7 Sf3b2 Dot1l Sertad1 Asxl1 Hrg LOC120101643 Fitm2 Atp5mc3 Ndufb11 Vps51 Atp5f1c Dusp7

Down-regulated or lower (325):
Acaa2 Acadl Acadm Acads Ackr3 Acot13 Acyp1 Adam15 Adprhl1 Akr1a1 Akr1b1 Akr1c14 Akt2 Alas1 Alas2 Ankrd10 Ap1s2 Ap2m1 Apoe Araf Arhgap21 Arl6ip5 Asb8 Atosb Atp1b1
Atp5f1a Atp5mc2 Atp5mf Atp5pb Atp5po Babam2 Bckdhb Bckdk Btbd1 Btf3 Btg2 C13h1orf115 C1qa Calm2 Casq1 Casq2 Cav1 Cavin1 Cavin2 Cbx6 Ccdc141 Ccdc80 Ccl5 Ccl6 Ccnd2
Ccni Cd36 Cd48 Cd74 Cdc5l Cdipt Cdkn2c Chordc1 Chrna1 Churc1 Cidea Cisd3 Ckm Clpx Clu Col4a1 Cops6 Coq10a Coq3 Cox5a Cox6a2 Cox7a2l Cox7b Cpt2 Cr1l
Crat Cs Csrp1 Ctbp1 Ctsf Cxxc5 Cycs Dcn Dcxr Dek Depp1 Dhrs1 Dhrs11 Dhrs7c Dmac1 Dpp7 Dram2 Dsp Dstn Dusp11 Dusp3 Dynll1 Echdc2 Eef2 Egln1
Ehd2 Eif4a1 Eif4e Eln Emc10 Ergic1 Etfb Ets1 Ezr Fabp4 Fblim1 Fbxw5 Fhl2 Fos Fth1 G0s2 Gclm Gja1 Golga7 Gpc1 Gpx3 Gstm5 Gstp1 Gypc H1f0
Hadhb Hcfc1r1 Herpud1 Hibadh Hmgn3 Hnrnpk Hsf1 Hspe1 Htra1 Htra3 Ibsp Idh3g Igfbp5 Inha Inpp5a Isca1 Isoc2b Jtb Kars1 Kcnt1 Kdelr1 Kmt2b Kmt5a Lamb2 Lamp1
Lamtor1 Ldha Ldhal1 Ldhb Lhfpl6 LOC100125365 LOC100910973 LOC685548 LOC690109 Luc7l2 Lum Lzts2 Macroh2a1 Maged2 Map4k2 Mapk8ip1 Mavs Mdh2 Mgp Micos10 Miga2 Mknk1 Mlip Mlycd Mmp15
Mpc1 Mpst Mrpl41 Mrpl42 Mrps16 Msh2 Mtmr6 Myadm Mybpc3 Myh11 Mylk3 Nap1l4 Ndufb10 Ndufb7 Ndufb8 Ndufv2 Nek7 Nfe2l2 Nme2 Nnt Nomo1 Nr0b2 Nrep Ntmt1 Nudt4
Obscn Ola1 Ostf1 Pcolce Pde4dip Pdia3 Pdlim1 Pdrg1 Penk Pgam1 Pgk1 Pgp Phlda1 Phlda3 Plaa Plaat3 Plat Pln Pls3 Pmp22 Poglut3 Ppif Ppp1cb Ppp1r9b Prdx2
Prkar1a Prkch Prph Psmb7 Psmd12 Psme1 Tep1 Rab11a Rab11fip5 Rab29 Rack1 Rangrf Rbis Rbm39 Retsat Rev3l Rgs5 Rheb Rhoa Rnpep Rpl10 Rpl10a Rpl12 Rpl29 Rps15
Rps17 Rps19 Rps3a Rps6 Rrad Scp2 Sdcbp Sec31a Selenof Selenop Sh3bgr Shisa5 Slain2 Slc12a7 Slc25a20 Slc25a3 Slc48a1 Slc4a3 Slc6a8 Slco2b1 Sln Smpd1 Snrpel1 Snx33 Sod1
Sorbs1 Sparc Sparcl1 Stmn1 Stx17 Stx7 Sulf2 Swi5 Tagln2 Tarbp2 Tbca Tgm2 Tjp1 Tle5 Tmed9 Tmem14c Tmem223 Tmem256 Tmem41a Tmem50a Tmem50b Tmem82 Tmpo Tnnt2 Tpm1
Tppp3 Tpt1 Trap1 Trex1 Trim35 Trim72 Tuba1b Tubb5 Txn1 Txndc15 Txnip Ube2b Ubqln1 Unc5a Uqcrc2 Urod Vegfb Vim Wdr13 Wsb2 Xpo7 Yaf2 Ybx1 Zeb1 Zfp36l1
